Set: CPC014 VCAP 6H-BRD-U74615290-10.0
Species: Homo sapiens
Database: Enrichr library LINCS L1000 Chem Pert
Set type: genes differentially expressed after treatment with a drug or compound
Resource: https://clue.io/

Up-regulated or higher (20):
- NOL7 (nucleolar protein 7)
- TACC2 (transforming acidic coiled-coil containing protein 2)
- FUT9 (fucosyltransferase 9)
- HLA-DRA (major histocompatibility complex, class II, DR alpha)
- CHMP6 (charged multivesicular body protein 6)
- FEZ2 (fasciculation and elongation protein zeta 2)
- ATXN1 (ataxin 1)
- FKBP4 (FKBP prolyl isomerase 4)
- GSK3A (glycogen synthase kinase 3 alpha)
- GADD45A (growth arrest and DNA damage inducible alpha)
- GZMA (granzyme A)
- DNAJC24 (DnaJ heat shock protein family (Hsp40) member C24)
- RBM6 (RNA binding motif protein 6)
- SGF29 (SAGA complex associated factor 29)
- NALF2 (NALCN channel auxiliary factor 2)
- TGFB3 (transforming growth factor beta 3)
- GPATCH1 (G-patch domain containing 1)
- SESN1 (sestrin 1)
- ACOT11 (acyl-CoA thioesterase 11)
- MRPL19 (mitochondrial ribosomal protein L19)

Down-regulated or lower (12):
PKP3, AGK, H2BC8, DST, BOP1, DFFB, LYRM1, OXCT1, KLK8, SASH3, IQGAP1, FBXO24
